Organism: Mus musculus
Source: Enrichr library RummaGEO DrugPerturbations 2025
Set type: genes differentially expressed after treatment with a drug or compound
Resource: https://rummageo.com/

Down-regulated or lower (1024):
Calb1, Spred3, Ubxn4, Cst7, Igfbpl1, Trmt1l, Hapln3, Ndor1, Ythdc1, Cx3cr1, Malt1, Sh2d3c, Sptbn5, Usp12, Gpbp1, Mtmr7, Erich6, Cd33, Cops2, Arid4b, Tra2a, Txlna, Spa17, Tmem87b, Aoah,
Tmem87a, Tbr1, Ythdc2, Fbxo8, Tal1, Xpo1, Saraf, Mmd, Srsf11, Ddx18, Fam227b, Igdcc4, Tyms, Cript, Jakmip2, Samd9l, Arhgap15, D2hgdh, Ankrd17, Amotl2, Rb1cc1, Pde7a, Gcc2, Adamts14, Eomes,
Oser1, B4galt4, Zfp654, Bicd2, Azin2, Yme1l1, Dnajc21, Ndufa3, Oaf, Slc4a7, Usp16, Stk10, Kctd15, Ramp2, Sclt1, Itch, Pgm2l1, Tecpr1, Cdkn1b, Lrp1, Ifi35, Dll4, Higd1a, Efhc2, Tor1aip2,
Nudt12, Pdcd4, Tnfsf14, Fxr1, Rab9, Mx1, Bmp5, Prkrip1, Ccdc174, Txndc16, Srfbp1, Tcp11, Cldn5, Fastkd1, Als2cl, Asb11, Ptp4a2, Ddx28, Rbm6, Hnrnpf, Spocd1, Spata45, Mib1, Wdfy3, Ptprb,
Cma1, Togaram1, Orc3, Dock11, Ranbp2, Gmnn, Lrrk2, Kank4, Esco1, Dynll1, Zfp62, Mpzl1, Morf4l1, Cyp27b1, Plcxd2, Il1b, Rpap2, Slf2, Pnrc2, Atad2, Pkib, Sestd1, Arhgap30, Vps50, Zfp516,
Pcyt1a, Ears2, Thbs1, Nbeal1, Trpc3, Baz1b, Ppip5k2, Arl13b, Ift80, Fndc3a, Vegfc, Mycbp2, Txnip, Fam133b, Iws1, Kcnh2, Pcdhgc3, Usp47, Cpsf6, Nxf1, Zfp12, Mbtd1, Llph, ZNF397, Spon1,
Cry1, Hnrnpll, Tax1bp1, Phtf2, Xdh, Ccl28, Washc4, Inpp4b, Ddx50, Nkrf, Neurl1a, Nmd3, Ndrg3, Med10, Per1, Ifngr1, Mob4, Thbd, Rictor, Ankrd44, Zbtb41, Psme4, Hddc3, Dzip1, Shisa4,
Tgfbr3, Usp6nl, Flvcr1, Csf1r, Atp6v0d1, Arhgap23, Flg, Pcdh1, B3gnt5, Gprin3, Emsy, Bik, Bhlha15, Slco4a1, Exo1, Rock1, Polr3f, Cdk17, Ifit2, Dock5, Thy1, Hpgd, Snx20, Rap2a, Mctp2,
Ncr1, Prdm10, Epcip, Ovgp1, Tdp1, Rchy1, Srd5a1, Sigmar1, Abraxas2, Ssh2, Dld, Sms, Ppp4r3a, Atp1a3, Herc4, Trit1, Klrk1, Jmy, Wdr44, Aktip, Snrk, Parp14, Nfil3, Isca1, Dpp7,
Ranbp3l, Ccnc, Zfp280d, Dad1, Afap1l2, Ncald, Col6a3, Pdcd6ip, Rlim, Nrxn2, Gabarapl1, Ube2d2a, Ss18l2, Cdh5, Tfrc, Ccdc137, Ca9, Npr3, Hhip, Ppwd1, Suco, Atp11b, Ctsf, Pik3c2a, Tspan9,
Cspg4, Slc18a1, Baz2b, Dennd4a, Impact, Oga, Tcp11l2, Ndc80, Necap1, P4ha1, Esco2, Clock, Nedd9, VENTX, Ppp4r2, Adss2, Etaa1, Macf1, Cav2, Gda, Kif26a, Naa15, Dop1a, Nup50, Tab2,
Pinx1, Tatdn1, Emc7, Setbp1, Trim11, Rnf146, Polr1f, Itga1, Neurod4, Itgam, Dnaaf1, Gch1, Zc3h7a, Kmt2e, Manea, Fam107b, Fcho2, Vps35, Hmgb2, Mbd4, Acvrl1, Ipo7, Pus10, Irf7, Vav3,
Rell1, Itsn2, Pparg, Rnf13, Ttf1, Kat2b, Ube2b, Cep83, Sh3bp4, Nufip1, H1f4, Gzma, Gucy1b1, Hnrnpdl, Hbs1l, Kat8, Chst10, Nktr, Slc35b3, Fam13b, S1pr3, Cmtm1, Slc22a17, Cep89, Trpm7,
Gpr12, Tpp2, Olfm1, Slc9a9, Atp1a4, Cacul1, Calu, Lama2, Rnft1, Clpb, Fbxl5, Hnrnpc, Vps4b, Dpep2, Ccar1, Vamp4, Sptbn1, Sema3g, Dpf1, Pam16, Nav1, Cdh22, Nudc, Ercc6l, Sema3c,
Tnxb, Lgals3, Cdadc1, Pklr, Atp6v0e, Tie1, Kpna4, Zfx, Polb, Lratd2, Uaca, Pdlim5, Sema6a, Ckmt2, Pgrmc2, Tnfrsf1b, Cenpa, Rab3ip, Hltf, Cnot6l, Igsf23, Npat, Hfe, Ebf1, Tut4,
Spon2, Rnf103, Foxp1, Tdp2, Fnip1, Wapl, Klf9, Dhx16, Fech, Cpne6, Notch3, Cd8a, Snx2, Matr3, Tnfrsf1a, Ppp1r27, Cd8b1, Mob1b, Ramp1, Ppil4, Clnk, Tspyl1, Adgrf5, Usp15, Dbf4,
Xrn1, Ecm2, Afg2a, Cipc, Ttll7, Selenot, Erlin1, Gk5, Cdc27, Gpr83, Hip1, Mcub, Zdbf2, Azin1, ZNF205, Apobec1, Pde4d, Jag1, Mier1, Rabep1, Plscr4, Abca9, Ubn2, Exd2, Slc38a1,
Ccn4, Lpar6, Mex3a, Pola2, Scart1, Ptpn2, Supt7l, Tfam, Lif, ZNF660, Itga4, Armcx5, Dock2, Psmc3, Atp8b4, Tek, Magohb, Ifng, Plvap, Zbtb44, Rbm39, Dqx1, Tecpr2, Ubash3a, Sltm,
Traf6, Mrpl15, S1pr5, Pard3, Dusp16, Cdkn2c, Ube2k, Enpp2, Cep95, Gpcpd1, Tcf7, Cadm3, Resf1, Lcmt2, Elf1, Ipcef1, Eng, Nab1, Ddx10, Prrt1b, Bmpr2, Ccl5, Pold3, Mphosph10, Mmp19,
Fndc8, Mapk8, Faim2, Sh3bgrl, Gsr, Atl3, Sdc2, Chmp1b, Bmp6, St8sia4, Lmod3, Epsti1, Dcst1, Kat6a, Ccdc66, Pak2, Bdh2, Fat2, Lypla1, R3hdm1, Thoc1, Nmt2, Pnpla8, Prpf3, Tiparp,
Plekhg6, Gucy1a1, Fstl1, L3mbtl3, Crebrf, Ltb4r1, Itga7, Cep135, Slc71a2, Atp6v1g2, Cxadr, Slc25a36, Zc3hav1, Vsir, Mmadhc, Pcm1, Cimip3, Atp6v1h, Pak1, Kdm6a, Zup1, Mysm1, Paip2, Mcts2, Rps6ka5,
Nckap5, Clk1, Cep120, Rin2, Zmynd11, Niban1, Chml, Uspl1, Atg3, Rsbn1l, Cd53, Fasl, Plcd1, Lrif1, Eef1akmt2, Dnajc9, Peli2, Hsd11b1, Akap11, Vps18, Nkg7, Gadd45a, Strap, Nop58, Cd14,
Rtn3, Ube2v2, Mia2, Ddx6, Adam30, Ndel1, Zbtb14, Steep1, Fhl2, Arl4d, Phf20l1, Pdgfrb, Nes, Klhl11, Arl4a, Iqcb1, Fam229b, Cnksr3, Setd2, Hbegf, Tra2b, Ism2, Fbxo48, Rom1, Plin1,
Wbp4, Uros, Smc4, Gpr35, Klrg1, Sik2, Lmbrd1, Rap1b, Trappc6b, Ywhah, Zfp655, ZNF446, Gigyf2, Nol8, Nfatc3, Ago3, Stab2, Cnpy4, Wsb1, Stc2, Rab34, Pde4b, Ggnbp2, Stag2, Trmo,
ZNF623, Arhgef10l, Sgk3, Nxnl1, Clint1, Ets2, Cd63, Ctdspl2, Pum1, Clpx, Tmem117, Rel, Vegfa, Ppp1cb, Marchf7, Zbtb6, Gpn3, Olfml2a, Rsf1, Inhbb, Or52r1, Tmem100, Arhgef37, Ppfia1, Dnase1,
Got1, Plat, Nek3, Psenen, Cux2, Fermt2, Ndfip1, Ltbr, Pdgfb, Ninj1, Gprc5b, Spata13, Actr10, Rufy4, Hmcn1, Ppp1r12a, Chd2, Mbnl1, Nup153, Actrt3, Pcf11, Map2k4, Pdxdc1, Cdkl5, Clec1a,
Xrn2, Cplx3, Prkn, Atp7b, Rhoh, Arih2, Pnpt1, ZNF292, Hspa4, Itgb6, Slc35f6, Wdsub1, Pigm, Plekhg7-ps1, Usp53, Rbbp8, Tigd2, Prpf39, Tspyl2, Hbp1, Sp3, Per3, Klf10, Birc2, Amer2,
Mga, Sugt1, Sema4a, Hdgfl1, Dclre1c, Postn, Slc6a19, Gpr174, Slc49a3, Ddx46, Cfh, Ypel1, Myl2, Il7r, Fads6, Hspa9, Atp2b1, Tm4sf19, Arrdc3, Rab5a, Paip1, Morc3, Trim35, Exoc3l2, Tmem132e,
Sp100, Ssr3, Klhl8, Smap1, Slc16a14, Clk4, Epor, Nufip2, Gpr65, Fyb1, Mdm2, Sntb2, Naa50, Gpc2, Prrt2, Tlk2, Eif3e, Pex26, Pde6a, Foxs1, Zgpat, Tbc1d15, Kdg4, Ube2t, Aatf,
Ubap2l, Znhit1, Pan3, Erbin, R3hcc1l, Havcr2, Crispld2, Fgd5, Arhgap5, Zfp260, Tnfrsf21, Shf, Dnajb6, Tafa3, Bcl11b, Nr1d2, Brip1, Chrm2, Tex15, Rtf1, Fkbp3, Dhx15, Pik3c3, Metrnl, Baiap2l1,
Esyt2, Tspan8, Asxl2, Camk4, Cdc42se2, Gabbr1, Adgrg6, Il2ra, Rdx, Trnt1, Phospho2, Larp1b, Retreg1, Btaf1, Adamts6, Cd3e, Lpin2, Ccdc13, Kdm7a, Clec7a, Relch, Gpr17, Sfxn4, Rnpc3, Rmi1,
Lpar1, Pus3, Rbm12b1, Lztfl1, Sptb, Mterf3, Smc3, Gfra1, Igsf6, Dusp3, Kif17, Zfp800, Gtf2a2, Alox5, Tmf1, Tmem147, Ndufaf6, Traf4, Mrpl30, Arap3, ZNF558, Axin2, Snx5, Fbxo11, Ace,
Gja10, Smc5, Klhl15, Stat4, Prkcq, Arl15, Slc37a3, Snap23, Rc3h1, Trip12, Arl3, Prrc1, Itgae, Rnf144a, Pgap1, Il20rb, Uhrf2, Arl4c, Egflam, Cd7, Tnfrsf9, Vwf, Tifab, Mtcl2, Wdr26,
Snx21, Ucn, Pde5a, Ppp6r3, Efnb2, Eid2b, Bmf, Snrpb2, Mefv, Slco5a1, Smc6, Smad3, Stxbp3, Pcdh12, Tmprss11d, Zfp518a, Zfp326, Sbk3, Rbm27, Kpna1, Setdb2, Cdc5l, Col3a1, Dctn4, Pltp,
Lrp1b, Gzmb, Plekhg3, Pten, Med7, Chuk, Brca1, Pkn2, Zfp91, Bfar, Taf1d, Hic2, Lamp2, Dtx1, Coq10b, Cd96, Adgrl3, Kdm5a, Arl6ip1, Grep1, Haus3, Celf2, Ogdhl, Syk, Gpc4,
Cd28, Tpr, Iqgap2, Elovl5, Ankrd13c, Sap30, Mbnl2, Rnf138, Prkch, Meox1, Ccnt2, Tiam1, Zfp638, Tmem70, Slu7, Thnsl1, Sf3b1, Lepr, Rnf216, Kif5b, B4galt2, Zmym2, Zfp608, Rfx2, Mef2c,
Col4a1, Or1r1, Cavin2, Far1, Dbr1, Baiap3, Zdhhc15, Sgms1, Tiprl, Atg12, Emilin2, Rtp4, Traf5, Alox5ap, Bltp3b, Fmr1, Prf1, F13a1, Tcp1, Kdm4c, Ankrd7, Arid4a, Dnaja2, Gls, Ddx24,
Zc3h12d, Fyttd1, Gucy2c, Wdr55, Dchs2, Brwd1, F2r, Taf4b, Ptbp2, Trpc4, Zbtb24, Mdm4, Tank, Mtfr1, Zcchc17, Tbk1, Bclaf1, Psma3, Rsrc2, Czib, Kcnj8, Rag1, Zfp277, Adgra3, Lbp,
Ppm1h, Six5, Rsl1d1, Cdkal1, Zfyve9, Dipk1a, Gpr132, Rbm12, Fubp1, Cd300lb, Itk, Ophn1, Tbccd1, Snrnp48, Rnf139, Ltv1, Nadk, Snx14, Esm1, Nampt, Rigi, Coxfa4l2, Rnf125, Ccdc186, Hoxa1,
Ssb, Cd274, Cytip, Med21, Rsad2, Slc35b1, Arhgef17, Nemf, Usp1, Hnrnpm, Nfe2l2, Slc3a2, Stx19, Adgrg5, Bclaf3, Hspa14, Pvrig, Iqcn, Coq8a, Csde1, Krit1, Usp33, Bbs7, Txlng, Cdc20b,
Cdc42ep3, Myb, Dynlt3, Ccr2, Alk, Rhoj, Mapk6, Clba1, ZNG1A, Ubap1, Slc14a2, Rabgap1, Smchd1, Lzic, Kirrel1, Necab1, Trafd1, Nsrp1, Phf3, Cyria, Ilf2, Chrd, Zeb1, Tpd52

Gene set: GSE180951 1 V 4 BLEOMYCIN MOUSE
Study: GSE180951
